# Amsacrine

Organism: Homo sapiens
Source: Enrichr library Proteomics Drug Atlas 2023
Set type: proteins whose abundance changes after treatment with a compound
Resource: https://www.nature.com/articles/s41587-022-01539-0

Up-regulated or higher (147):
- ACSS2 (acyl-CoA synthetase short chain family member 2)
- ACVR1B (activin A receptor type 1B)
- ADAMTS7 (ADAM metallopeptidase with thrombospondin type 1 motif 7)
- ADGRG1 (adhesion G protein-coupled receptor G1)
- ADGRG6 (adhesion G protein-coupled receptor G6)
- ADIPOR1 (adiponectin receptor 1)
- APLP2 (amyloid beta precursor like protein 2)
- APOB (apolipoprotein B)
- APOBEC3C (apolipoprotein B mRNA editing enzyme catalytic subunit 3C)
- APOE (apolipoprotein E)
- APP (amyloid beta precursor protein)
- AREG (amphiregulin)
- B4GALT5 (beta-1,4-galactosyltransferase 5)
- BMPR1A (bone morphogenetic protein receptor type 1A)
- BMPR1B (bone morphogenetic protein receptor type 1B)
- CALCOCO2 (calcium binding and coiled-coil domain 2)
- CCND3 (cyclin D3)
- CCNE1 (cyclin E1)
- CCNE2 (cyclin E2)
- CDKN1A (cyclin dependent kinase inhibitor 1A)
- CLDND1 (claudin domain containing 1)
- CRIM1 (cysteine rich transmembrane BMP regulator 1)
- CTSL (cathepsin L)
- DDB2 (damage specific DNA binding protein 2)
- DDR1 (discoidin domain receptor tyrosine kinase 1)
- DGCR2 (DiGeorge syndrome critical region gene 2)
- DGKA (diacylglycerol kinase alpha)
- DNAH14 (dynein axonemal heavy chain 14)
- EPHB3 (EPH receptor B3)
- EPS8L2 (EPS8 signaling adaptor L2)
- EREG (epiregulin)
- F2RL1 (F2R like trypsin receptor 1)
- F3 (coagulation factor III, tissue factor)
- F5 (coagulation factor V)
- FADS1 (fatty acid desaturase 1)
- FAS (Fas cell surface death receptor)
- FAT1 (FAT atypical cadherin 1)
- FBXO41 (F-box protein 41)
- FDFT1 (farnesyl-diphosphate farnesyltransferase 1)
- FDXR (ferredoxin reductase)
- FGFBP1 (fibroblast growth factor binding protein 1)
- FGFR2 (fibroblast growth factor receptor 2)
- FGFR4 (fibroblast growth factor receptor 4)
- GABARAPL1 (GABA type A receptor associated protein like 1)
- GDF15 (growth differentiation factor 15)
- GINM1 (glycosylated integral membrane protein 1)
- GJB3 (gap junction protein beta 3)
- GJC1 (gap junction protein gamma 1)
- GRN (granulin precursor)
- HAS3 (hyaluronan synthase 3)
- HGFAC (HGF activator)
- HLA-B (major histocompatibility complex, class I, B)
- HLA-C (major histocompatibility complex, class I, C)
- HMGCR (3-hydroxy-3-methylglutaryl-CoA reductase)
- HMGCS1 (3-hydroxy-3-methylglutaryl-CoA synthase 1)
- HS6ST2 (heparan sulfate 6-O-sulfotransferase 2)
- HSD17B7 (hydroxysteroid 17-beta dehydrogenase 7)
- IDI1 (isopentenyl-diphosphate delta isomerase 1)
- IFNGR1 (interferon gamma receptor 1)
- IGSF8 (immunoglobulin superfamily member 8)
- IL10RB (interleukin 10 receptor subunit beta)
- IL13RA1 (interleukin 13 receptor subunit alpha 1)
- IL6ST (interleukin 6 cytokine family signal transducer)
- ITM2B (integral membrane protein 2B)
- ITM2C (integral membrane protein 2C)
- JAG1 (jagged canonical Notch ligand 1)
- KCNN4 (potassium calcium-activated channel subfamily N member 4)
- LAMA3 (laminin subunit alpha 3)
- LAPTM4A (lysosomal protein transmembrane 4 alpha)
- LCP1 (lymphocyte cytosolic protein 1)
- LDLR (low density lipoprotein receptor)
- LRP10 (LDL receptor related protein 10)
- LRP11 (LDL receptor related protein 11)
- LRP5 (LDL receptor related protein 5)
- LSS (lanosterol synthase)
- LTBR (lymphotoxin beta receptor)
- MAP1LC3B2 (microtubule associated protein 1 light chain 3 beta 2)
- MFAP3L (microfibril associated protein 3 like)
- MFGE8 (milk fat globule EGF and factor V/VIII domain containing)
- MMP14 (matrix metallopeptidase 14)
- MPZL2 (myelin protein zero like 2)
- MSMO1 (methylsterol monooxygenase 1)
- MYRF (myelin regulatory factor)
- NBR1 (NBR1 autophagy cargo receptor)
- NCOA4 (nuclear receptor coactivator 4)
- NDFIP1 (Nedd4 family interacting protein 1)
- NDFIP2 (Nedd4 family interacting protein 2)
- NECTIN1 (nectin cell adhesion molecule 1)
- NPDC1 (neural proliferation, differentiation and control 1)
- NTN1 (netrin 1)
- OPTN (optineurin)
- OSMR (oncostatin M receptor)
- PAH (phenylalanine hydroxylase)
- PCDH1 (protocadherin 1)
- PCLAF (PCNA clamp associated factor)
- PDE9A (phosphodiesterase 9A)
- PLD3 (phospholipase D family member 3)
- PLEKHB2 (pleckstrin homology domain containing B2)
- POLH (DNA polymerase eta)
- PPM1D (protein phosphatase, Mg2+/Mn2+ dependent 1D)
- PSAP (prosaposin)
- PTPRD (protein tyrosine phosphatase receptor type D)
- PTPRF (protein tyrosine phosphatase receptor type F)
- PTPRS (protein tyrosine phosphatase receptor type S)
- PTPRU (protein tyrosine phosphatase receptor type U)
- RAET1G (retinoic acid early transcript 1G)
- RHOB (ras homolog family member B)
- RHOD (ras homolog family member D)
- RINL (Ras and Rab interactor like)
- RNF149 (ring finger protein 149)
- RNF19B (ring finger protein 19B)
- RRM2 (ribonucleotide reductase regulatory subunit M2)
- RRM2B (ribonucleotide reductase regulatory TP53 inducible subunit M2B)
- SDC4 (syndecan 4)
- SDCBP (syndecan binding protein)
- SEMA7A (semaphorin 7A (JohnMiltonHagen blood group))
- SERINC1 (serine incorporator 1)
- SERINC3 (serine incorporator 3)
- SERPINB5 (serpin family B member 5)
- SERPINE1 (serpin family E member 1)
- SFN (stratifin)
- SGMS2 (sphingomyelin synthase 2)
- SLC16A6 (solute carrier family 16 member 6)
- SLC2A3 (solute carrier family 2 member 3)
- SLC37A1 (solute carrier family 37 member 1)
- SLC38A2 (solute carrier family 38 member 2)
- SMTN (smoothelin)
- SPINT2 (serine peptidase inhibitor, Kunitz type 2)
- SQSTM1 (sequestosome 1)
- STEAP3 (STEAP3 metalloreductase)
- SULF2 (sulfatase 2)
- TAX1BP1 (Tax1 binding protein 1)
- TGFBR1 (transforming growth factor beta receptor 1)
- TMEM185B (transmembrane protein 185B)
- TMEM200A (transmembrane protein 200A)
- TMEM248 (transmembrane protein 248)
- TMEM59 (transmembrane protein 59)
- TNFRSF10B (TNF receptor superfamily member 10b)
- TNFRSF10D (TNF receptor superfamily member 10d)
- TNFRSF1A (TNF receptor superfamily member 1A)
- TP53 (tumor protein p53)
- TP53I3 (tumor protein p53 inducible protein 3)
- TROAP (trophinin associated protein)
- UBL3 (ubiquitin like 3)
- UGCG (UDP-glucose ceramide glucosyltransferase)
- UNC5B (unc-5 netrin receptor B)
- ZDHHC9 (zDHHC palmitoyltransferase 9)

Down-regulated or lower (140):
- ACTBL2 (actin beta like 2)
- ADGRV1 (adhesion G protein-coupled receptor V1)
- AEBP2 (AE binding protein 2)
- AKIRIN2 (akirin 2)
- AKNA (AT-hook transcription factor)
- ALMS1 (ALMS1 centrosome and basal body associated protein)
- ARSK (arylsulfatase family member K)
- ASAH1 (N-acylsphingosine amidohydrolase 1)
- ATMIN (ATM interactor)
- AZIN1 (antizyme inhibitor 1)
- BAIAP2 (BAR/IMD domain containing adaptor protein 2)
- BCLAF3 (BCLAF1 and THRAP3 family member 3)
- BICRAL (BICRA like chromatin remodeling complex associated protein)
- BLOC1S5 (biogenesis of lysosomal organelles complex 1 subunit 5)
- CCDC170 (coiled-coil domain containing 170)
- CCDC57 (coiled-coil domain containing 57)
- CCDC85B (coiled-coil domain containing 85B)
- CCDC91 (coiled-coil domain containing 91)
- CDC20 (cell division cycle 20)
- CDC25B (cell division cycle 25B)
- CDCA7 (cell division cycle associated 7)
- CDKN3 (cyclin dependent kinase inhibitor 3)
- CDT1 (chromatin licensing and DNA replication factor 1)
- CENPE (centromere protein E)
- CEP55 (centrosomal protein 55)
- CHEK1 (checkpoint kinase 1)
- CIZ1 (CDKN1A interacting zinc finger protein 1)
- CLN5 (CLN5 lysosomal BMP synthase)
- CMC1 (C-X9-C motif containing 1)
- COMMD5 (COMM domain containing 5)
- CPVL (carboxypeptidase vitellogenic like)
- CTBS (chitobiase)
- CTSC (cathepsin C)
- DEPDC1 (DEP domain containing 1)
- DEPDC1B (DEP domain containing 1B)
- DHRS2 (dehydrogenase/reductase 2)
- DPP7 (dipeptidyl peptidase 7)
- E2F2 (E2F transcription factor 2)
- EXO1 (exonuclease 1)
- FAR2 (fatty acyl-CoA reductase 2)
- FBF1 (Fas binding factor 1)
- FNIP1 (folliculin interacting protein 1)
- FYTTD1 (forty-two-three domain containing 1)
- G2E3 (G2/M-phase specific E3 ubiquitin protein ligase)
- GEN1 (GEN1 structure-specific endonuclease)
- GGH (gamma-glutamyl hydrolase)
- GLA (galactosidase alpha)
- GLB1 (galactosidase beta 1)
- GM2A (ganglioside GM2 activator)
- GNS (glucosamine (N-acetyl)-6-sulfatase)
- GPSM2 (G protein signaling modulator 2)
- GPT2 (glutamic--pyruvic transaminase 2)
- GPX4 (glutathione peroxidase 4)
- GTF2A1 (general transcription factor IIA subunit 1)
- H1-2 (H1.2 linker histone, cluster member)
- H1-3 (H1.3 linker histone, cluster member)
- H3C1 (H3 clustered histone 1)
- H4C1 (H4 clustered histone 1)
- HES1 (hes family bHLH transcription factor 1)
- HEXA (hexosaminidase subunit alpha)
- HEXIM2 (HEXIM P-TEFb complex subunit 2)
- ID1 (inhibitor of DNA binding 1)
- IER5L (immediate early response 5 like)
- IKZF5 (IKAROS family zinc finger 5)
- ITGAM (integrin subunit alpha M)
- JADE1 (jade family PHD finger 1)
- KMT5A (lysine methyltransferase 5A)
- LGALS1 (galectin 1)
- LMO4 (LIM domain only 4)
- LMOD1 (leiomodin 1)
- MAT2A (methionine adenosyltransferase 2A)
- MAZ (MYC associated zinc finger protein)
- MCM9 (minichromosome maintenance 9 homologous recombination repair factor)
- MDC1 (mediator of DNA damage checkpoint 1)
- MKLN1 (muskelin 1)
- MMADHC (metabolism of cobalamin associated D)
- MNT (MAX network transcriptional repressor)
- MPND (MPN domain containing)
- MTF1 (metal regulatory transcription factor 1)
- N4BP2L2 (NEDD4 binding protein 2 like 2)
- NADK (NAD kinase)
- NAGA (alpha-N-acetylgalactosaminidase)
- NAGLU (N-acetyl-alpha-glucosaminidase)
- NDUFB8 (NADH:ubiquinone oxidoreductase subunit B8)
- NEK3 (NIMA related kinase 3)
- NOVA2 (NOVA alternative splicing regulator 2)
- NTHL1 (nth like DNA glycosylase 1)
- OBI1 (ORC ubiquitin ligase 1)
- ODC1 (ornithine decarboxylase 1)
- PCK2 (phosphoenolpyruvate carboxykinase 2, mitochondrial)
- PHF19 (PHD finger protein 19)
- PLK1 (polo like kinase 1)
- POMT1 (protein O-mannosyltransferase 1)
- PPP1R15B (protein phosphatase 1 regulatory subunit 15B)
- PRCP (prolylcarboxypeptidase)
- PRELID1 (PRELI domain containing 1)
- PSAT1 (phosphoserine aminotransferase 1)
- PSRC1 (proline and serine rich coiled-coil 1)
- PTMA (prothymosin alpha)
- RBIS (ribosomal biogenesis factor)
- RGS3 (regulator of G protein signaling 3)
- RNF216 (ring finger protein 216)
- SAPCD2 (suppressor APC domain containing 2)
- SATB1 (SATB homeobox 1)
- SELENOH (selenoprotein H)
- SELENOW (selenoprotein W)
- SEMA3A (semaphorin 3A)
- SIAE (sialic acid acetylesterase)
- SMAD3 (SMAD family member 3)
- SMARCC2 (SWI/SNF related BAF chromatin remodeling complex subunit C2)
- SREBF1 (sterol regulatory element binding transcription factor 1)
- SUN2 (Sad1 and UNC84 domain containing 2)
- SUV39H1 (SUV39H1 histone lysine methyltransferase)
- TCF12 (transcription factor 12)
- TCF7L2 (transcription factor 7 like 2)
- THAP1 (THAP domain containing 1)
- TIMM9 (translocase of inner mitochondrial membrane 9)
- TIPE1 (TNF alpha induced protein 8 like 1)
- TMEM222 (transmembrane protein 222)
- TMEM231 (transmembrane protein 231)
- TOP2B (DNA topoisomerase II beta)
- TPD52L1 (TPD52 like 1)
- TPM2 (tropomyosin 2)
- TSEN15 (tRNA splicing endonuclease subunit 15)
- TTK (TTK protein kinase)
- UBXN2A (UBX domain protein 2A)
- USP54 (ubiquitin specific peptidase 54)
- WRN (WRN RecQ like helicase)
- ZBTB14 (zinc finger and BTB domain containing 14)
- ZBTB9 (zinc finger and BTB domain containing 9)
- ZFAND3 (zinc finger AN1-type containing 3)
- ZFHX2 (zinc finger homeobox 2)
- ZNF165 (zinc finger protein 165)
- ZNF281 (zinc finger protein 281)
- ZNF507 (zinc finger protein 507)
- ZNF557 (zinc finger protein 557)
- ZNF611 (zinc finger protein 611)
- ZNF618 (zinc finger protein 618)
- ZRANB3 (zinc finger RANBP2-type containing 3)
- ZSWIM7 (zinc finger SWIM-type containing 7)
